Gene set: CPC008 PC3 24H-ncgc00167107-01-10.0
Species: Homo sapiens
Database: Enrichr library LINCS L1000 Chem Pert
Set type: genes differentially expressed after treatment with a drug or compound
Resource: https://clue.io/

Up-regulated or higher (27):
- ANXA11 (annexin A11)
- BCLAF1 (BCL2 associated transcription factor 1)
- BTD (biotinidase)
- CACNG5 (calcium voltage-gated channel auxiliary subunit gamma 5)
- CASP1 (caspase 1)
- CBLB (Cbl proto-oncogene B)
- CEP104 (centrosomal protein 104)
- CILP (cartilage intermediate layer protein)
- COX7C (cytochrome c oxidase subunit 7C)
- CPA1 (carboxypeptidase A1)
- CPA2 (carboxypeptidase A2)
- DCUN1D4 (defective in cullin neddylation 1 domain containing 4)
- DICER1 (dicer 1, ribonuclease III)
- DPT (dermatopontin)
- IFNA2 (interferon alpha 2)
- PIGF (phosphatidylinositol glycan anchor biosynthesis class F)
- ZNF783 (zinc finger protein 783)
- ZNF79 (zinc finger protein 79)
- ZNHIT1 (zinc finger HIT-type containing 1)
- ZNHIT2 (zinc finger HIT-type containing 2)
- ZNHIT6 (zinc finger HIT-type containing 6)
- ZPBP (zona pellucida binding protein)
- ZRSR2 (zinc finger CCCH-type, RNA binding motif and serine/arginine rich 2)
- ZSCAN12 (zinc finger and SCAN domain containing 12)
- ZSCAN16 (zinc finger and SCAN domain containing 16)
- ZYX (zyxin)
- ZZEF1 (zinc finger ZZ-type and EF-hand domain containing 1)

Down-regulated or lower (15):
ERBB2, MBNL1, HFE, SMAD3, CNOT4, NOP14-AS1, LSR, PHC1, SYPL1, ANK2, RPAP1, TM9SF3, IGFALS, CD47, AMD1
